Organism: Homo sapiens
Source: CM4AI KOLF21J CRISPRi Gene Perturbation Atlas, Harmonizome

Up-regulated genes (314):
CRYAA, ARSH, CLEC14A, KLLN, ZNF831, DEFB131B, RASA4, NEUROD2, ACTB, CARF, RNF39, MRC1, APOBEC3G, ANO3, HNF1A, ENTPD3, C2CD4A, UBXN1, FCER1A, TRAF3IP2, OSBP2, LY6K, PCDHB4, C11orf24, FAM229A,
GBP3, ZC2HC1B, OPRL1, DHH, LCT, TEX29, IL18R1, AURKC, C1orf162, ASB5, SCNN1B, LRG1, OPTC, SLC35A4, HLF, MCHR2, RGS4, EBF2, LMO7, PLEKHM2, DACH2, TNFSF8, WNK2, CLCA4, USP39,
EXOC3, OPRK1, APOL6, CH25H, GOLGA6L4, C1R, CLEC4G, WNT11, HGFAC, SLC6A18, KY, GYPE, CRBN, PREX1, DDX43, TMIGD3, GLT6D1, MYBPC1, CTAGE9, PSD2, C1GALT1C1L, TMC2, ACSF2, ZFP92, FXYD2,
ARMS2, SLC30A2, TOPAZ1, HSD11B1, CTSF, MTMR11, SEMA3G, CLEC19A, ERG28, CAPSL, DUSP13B, OOSP1, H2BC21, CRB1, GLOD5, PUS7L, GPR25, CTSE, TMEM139, DMP1, DNAAF8, CSF2RB, STRIP2, KRT80, RNF170,
NOL9, PRB3, CNGA4, SORCS2, BTNL8, TAFA5, ZBED8L, CALY, CD164L2, ID2, SRGN, ELOVL4, PTGER2, GOLGA6C, OR52N2, ACADL, CPM, AGPS, CD300LG, LRRC15, ETV1, HTR3C, OR7G2, PIK3C2B, MIOX,
LRRC45, ZNF214, SERINC4, P2RX2, TEX52, HIF1AN, OR6M1, AVPR1A, WNT5B, SEMA3C, GDPGP1, PLEKHG2, ADAMTS3, TPPP, OVOL3, WDR64, FLI1, AMH, TCP11L2, PPP1R3A, PSD4, GPR149, CCL28, CAPZA2, C1orf146,
MMP3, IFIT2, JHY, UBA3, RBM46, ANKRD62, GRAP, ITIH2, KCNRG, ASB4, ASB9, ANXA9, FAM9B, MPP1, FBXL8, XKR3, CDH22, RHBDL2, ARHGEF1, B3GNT4, TMEM106B, TRMT11, EI24, BIN2, CCDC177,
RAPSN, APOL1, GRM6, CXCL16, TNN, MAP1LC3B2, KLK3, SAMD11, CDHR5, CYB5R1, DNAAF6, SNAI2, TRAFD1, ANKRD34A, PNPO, TMEM121, ANKRD22, FBP1, PCP4L1, MPIG6B, ZNF419, FGF20, MAEL, PRPH, DEFB109B,
TMEM160, ARHGEF35, DND1, KCNV1, TXLNB, MCRIP1, IL32, GJA4, LRRIQ3, LRATD2, RIMBP3C, LRRC14, LYPD5, MS4A4E, CEBPA, AMPH, USPL1, FRK, SCN2B, YWHAH, LYNX1, DUSP10, FAM167B, SOX18, CNTFR,
SULT6B1, KCNJ9, WFDC6, CXorf65, ODAPH, GPR35, BCAS1, EMC10, CCN3, PSORS1C1, CXCL14, ADD2, TCEAL3, GJC2, FOXP3, TNFSF15, COL20A1, ZDHHC12, HCST, ITGAD, MTRF1L, CALM2, LMX1A, CNTD1, SEC31B,
PON2, ART3, TIGD6, ST6GALNAC1, AADAC, TMEM106C, SLC22A7, CTRB1, C16orf96, CTXND1, ADORA3, SEC22C, INSYN1, KLF14, DDX53, PADI4, ZFP3, H6PD, PCDHGA12, CATSPERD, NTF4, DEGS2, FKBP1C, ST18, TMEM255B,
AMER2, DAW1, MDGA1, TSPAN32, E2F2, MALL, ACTG1, CHRND, SLC22A6, BFAR, EDN1, NOTCH4, ALPK2, EFCAB12, RAB7B, CMTM5, PFN2, HYPK, C3orf80, UPK3BL2, UPB1, CIB3, MYMK, SLC30A4, CRX,
CCNA1, ZC3H11A, ZNF543, SSNA1, GNA15, PABPC1L2A, TBX22, RASA4B, TNFAIP8, AMPD2, GRIN3B, ADIRF, CAMSAP3, PRB4

Silenced gene: PLEKHH1
